Experiment: DLX5 OE MOUSE GSE22381 CREEDSID GENE 372 DOWN
Species: Mus musculus (genes given as human orthologs)
Database: ChEA3 benchmark signatures
Content: genes that go down after a single transcription factor is knocked out, knocked down or overexpressed (GEO study)

Genes (164):
ACAP3 ACTB ACTL6B ACTL7A ADGRB1 ADGRB2 AEBP1 AGR3 AHNAK2 AIP AK8 AKT1 AP5B1 APBB2 ARHGAP11A ARHGAP35 ASCC1 ASNS BTBD2 CACNB3 CACTIN CAMK1 CAMTA2 CD109 CD2
CD300LB CDHR3 CHD3 CLIC3 CLIP2 CLPB CMBL CNOT12 CNR2 COG7 COMMD1 CPSF3 CRYGB CTSW CYP26B1 DDX41 DEUP1 DISP1 DOK1 DPYSL3 DRG2 EFCAB12 EGFLAM EIF3B ELP3
EPPK1 FABP7 FAM217B FASN FBXO32 FBXO34 FHIP2B FOSB FRMD6 FUT1 GGT1 GNPAT HDAC5 HK1 HSPA4L IER3 IP6K3 JUNB KCNN2 KIF4A KLHL35 KLHL42 LAD1 LAMB2 LAMB3
LYNX1 MAP2K3 MARCHF4 MAT2A MAZ MBD3L1 MEGF8 MEI1 MGAT4B MIER2 MRPS27 MTCH1 MUC5AC MYO1F NAT14 NCOR2 NES NFKB1 NFKB2 NLRP5 NOG NOMO1 NOP2 NPC1 NRBP1
NRSN1 NTF4 PCID2 PCIF1 PIK3R5 PKP1 POLE PPM1G PPP1R13B PPP1R13L PRPF8 PWP2 RAD50 RETSAT RIN1 RPL17 RPS6KA4 RTCA S100A9 SAA2 SAMD14 SCG3 SEC14L1 SEPTIN14 SERPINE1
SFTPC SGK2 SLC1A6 SLC35C1 SLC43A1 SLC5A10 SLC6A3 SMARCC2 SMIM23 SMTN SMYD5 SNHG10 SNX14 SOBP SOX11 SPTAN1 STARD13 TAGLN TANGO6 TGFB3 THOC5 TMED6 TMEM115 TNK2 TNNT2
TRIM28 TRIM47 TSC2 UAP1L1 UNC5B USP5 VARS1 VTCN1 VWA5B2 WDHD1 WDR46 ZBTB40 ZIM2 ZMPSTE24
